GPR34 knockdown 96h A375
Homo sapiens, Enrichr library L1000 Kinase and GPCR Perturbations

Set type: genes differentially expressed after knockdown, knockout, mutation or overexpression of the named gene
Resource: https://clue.io/

Up-regulated or higher (300):
APOL5, RBM4, CRELD2, WSCD1, MORF4L1, UBC, LYPLA2, SP2, MTA1, ADAM8, CCNK, OR3A2, ZBED4, AP5Z1, CRHR2, SLC16A8, NBR2, FRS3, ARID3B, TTC4, AKT2, ADAT1, L3MBTL1, SLC11A1, NCR3,
KHDRBS2, EFCAB14, FCHO1, TJP1, SHCBP1L, TCP11L1, ABCB9, HEYL, PRDM14, PODNL1, WIPF2, RAD17, CDH15, SCN8A, MAPK4, NRDE2, TEX28, ZMYM1, PIGQ, DNAJC4, NFKB1, CINP, NUP42, RANBP1, PES1,
HES2, SRSF8, RHCG, PRKACG, HR44, SMG9, FTO, PRSS2, DESI1, STXBP2, RANGAP1, MFAP1, INSR, PAK3, RARS1, CCT3, ECD, DSN1, MLL4, ERC1, ADORA1, H2AC4, LCOR, HACL2, SCNN1G,
IQCB1, SH3GLB2, TCEAL4, TBCB, NFKBIB, TOB2, CTIF, RRP9, BEX1, ATP8B3, GRTP1, GRIN2C, KLHL12, ZNF221, HAP1, NCBP1, NOS1, CDK4, SOX2, FNDC11, CASKIN2, RASGRP2, RGS6, SNX17, CSHL1,
MT4, SULT2B1, ATP4A, KIF2A, ARPP21, MUTYH, ANGEL1, S1PR5, PRKAA2, MTMR9, PPP4R4, RASAL2, PKLR, DRD5, TRAF5, THBS3, FAM86C1P, VGF, BCL2L10, GRM2, PHF7, INTS3, LTB4R, TRIM45, ACTL7A,
ROPN1B, NOTCH3, SMNDC1, TAF7, FUT3, DDX42, LOC646934, TRABD, CATSPERZ, S100A5, ZNF154, SIGLEC8, SGTA, KDM4D, NOP14-AS1, STAM2, SPRR2C, CACNA1F, BTBD7, CLSPN, LRRFIP2, PMS2P3, GADD45GIP1, TRMT1, EIF3M,
EZH2, RFX3, FGF21, MYC, THPO, CDKN1B, C22orf46P, ACKR2, RGS17, CSH1, ISCU, GSG1, NACA4P, POM121L9P, PCDHA5, PHF14, MRTFA, NCAPH2, PPP6R2, GHRHR, PITX3, CHRNB4, MAST1, ADGRF1, ALX3,
KANK3, CNTLN, FMO2, GFOD1, SAG, ASPHD1, LCAT, TRH, MORF4L2, NEUROG3, PLA2R1, SLITRK5, DENND1C, NAP1L3, ATAD3A, GNL3LP1, ACAD10, NF2, PAK4, SCRIB, TCF20, AHI1, SATB1, IFNA1, ATXN10,
DRICH1, MRPL3, FANCA, TNP1, TSKS, FANCG, SLC35F5, MYF5, TTLL12, CD81, ZFTRAF1, MRPL46, DICER1, PIGB, PRRC2A, MIEF1, HEMK2, MRM3, GPT, NPHP4, SET, CLIP1, MYH9, TRIM21, MAN2C1,
BAIAP2, USB1, GPR3, CHRNA10, RCL1, CDK13, ZC3H7B, SNX13, RAP1GAP2, PHIP, PTCH2, RRAGD, CDH4, ATP13A2, SEC22B, PRRG3, PGPEP1, PDHX, MRPL19, AKAP13, LAGE3, G6PC2, GEMIN2, CXCR2, PAOX,
TRMU, CDK16, IDO1, VCX2, TEX10, CFAP44, DDO, RMND5B, STK25, ZFPL1, ZNF75D, MATK, KLHL21, CEP162, CEACAM3, HTRA2, YIPF2, SURF2, MFN1, RPS3, RBL2, ART1, ANXA2P3, P2RX1, SIX5,
RPL17, DUSP7, PDX1, HOXC13, MEX3C, TKFC, SMOX, KEL, SERPINB10, GTPBP2, TMEM39B, OR2H2, CROCCP3, LRRC36, EPHB1, ELL, PREP, SEC63, ATF7IP, SPIN1, CRX, ADAMTS7, THUMPD2, ATG12, RPS2P45

Down-regulated or lower (300):
GIP, MAGEA10, GSR, DNAH2, PSG7, UTP18, KMT5B, GLB1, IL37, CD209, UBXN4, BRD7, STARD3, ONECUT1, PSMA3, ITIH4, PPARGC1A, CLASP2, FBXO5, TCL6, DCUN1D4, CTSL, POU6F1, TIMM9, MON2,
RNH1, GRAMD2B, SLC38A10, MED9, ARHGEF5, AGTR2, CYP7B1, POLDIP2, RHO, IQSEC2, TM2D3, BTNL3, PCDHA2, CPED1, KRT38, HEY1, ZNF3, RPSA, LOC100128640, BHLHE40, TPP1, MAP3K8, GRM7, AIRE, SNAP25,
GSS, P4HA2, MED17, MIOS, HAUS4, KLHL22, FBXO34, DMRT1, CHRM2, CHPF, HOXD3, TSPAN3, CTDSPL, HMBOX1, SMIM7, PHLDB1, GOSR2, TMEM50A, OLFML1, FRS2, SMIM8, TUBA1B, RPL27, OR1F2P, MAN1A2,
SLC30A5, COX16, HERC3, GPX1, TRMO, RPS15A, GLT8D1, RSBN1, SLFN12, OCA2, EPHB2, HTR6, DHX38, GET1, NAA11, MLN, UTP11, PIGC, CPAP, CD28, PKN1, HRH3, KCTD9, FGF5, ALG13,
DMTF1, NKRF, RAB5IF, CEBPA, MEIS2, CACNB1, NCR2, SLC17A4, ATP5IF1, HSBP1, CLSTN1, CDC25C, S100A6, PIK3C2B, OR7A17, HIPK3, FOXE3, PAK1IP1, RASA3, CEACAM21, HS2ST1, PLAAT2, TM9SF3, ZNF816, GJB4,
ADGRB2, SSX1, THAP10, KDM5B, DIPK2B, AIP, HS3ST3B1, SRSF10, BMP1, PIK3C3, RPS3A, P3H1, BLMH, INPP5J, EIF5A2, OAS3, FLI1, APC, NCF4, TGFBR2, DCAF11, SLC35F2, GOLGA2P5, DNM1, DGCR11,
GRIA3, LOC100499177, CACNG4, TAS2R4, HYI, TMEM214, NDUFAF5, PHEX, OSBP, UTP14A, IDI2-AS1, DNM1L, SPAST, ZMYM4, DNAI2, KCNN1, MASP2, PLA2G4A, DPY19L4, HAVCR1, BLOC1S1, CDC14A, CBR1, HTR1A, MRM2,
PYCR3, SLC22A1, GPX4, TTC39A, DCUN1D1, STAT2, CSDE1, ZBTB44, TLK1, NEUROD4, RPL32, PLCG1, GRWD1, HFE, SMU1, TBX5, APOD, GPLD1, USP16, BRCA2, TAAR3P, EIF1, TES, CILP, TMOD1,
TASOR, GTF2A1, YARS2, HEXA, DNAJB6, HSPB6, TCIRG1, BLTP1, RAB14, TIMP2, IPO8, ABI1, HGSNAT, IKBKB, EVI2A, CXCL2, FGF7, SHOC2, UNC45A, PLXNB1, NME6, RPL29, ZFP30, FHL3, LSS,
BCS1L, LAMA3, EHMT1, SEC13, C1D, P2RX2, NOS3, AVEN, DSTYK, NDUFA2, CPSF6, PLEKHB2, VENTX, ZP2, KIF21B, PTPRJ, RNF103, FBXO42, ANKMY1, ABCB11, APPBP2, NME8, CDC25A, SSX3, ADAMTS9,
CLCA1, MINPP1, SCIN, MPZL1, IRF7, PHOX2A, SP140, PAN2, CCDC186, CCDC91, LMO1, MBNL1, GPRIN2, C1orf105, TAF5, ITGAE, SCCPDH, MYF6, SLC23A2, NANS, SEMA6B, NISCH, ALOX15B, PHLPP2, FLOT2,
CLDN11, SS18, AIFM1, PDHB, CAPN6, CISD1, ZNHIT6, GFRA4, FLT3LG, GPC5, DPP3, SLC35F6, NIPBL, ANO10, RPL13A, FN3K, HOXA4, RPN1, ASAP1-IT1, CHRD, PEAK1, MTMR2, DCK, TEP1, CCDC33
